Global Transcriptome Analysis Hap1 GSE111272 2
Homo sapiens, Enrichr library RNAseq Automatic GEO Signatures Human

Study: GSE111272
Set type: genes differentially expressed between conditions of a GEO RNA-seq study

Up-regulated or higher (250):
ABRACL, AC006538.4, AC241585.1, ACTG1, ACTG2, ACTN1, ADA2, ADGRL1, AEN, AIF1L, AIMP2, AJUBA, ALPL, ANGPTL2, ANO9, AP2S1, APOE, ARHGAP36, ARID3B, ARPC1A, ASS1, ATP10A, ATP5ME, ATP6V1G1, BCHE,
BCL2L1, BCL9L, BICDL1, BOLA3, BSG, CADM1, CALHM5, CAPN5, CARS1, CCDC8, CCNB1, CD63, CDA, CDC25B, CDCA5, CDCP1, CDH10, CDH6, CDYL, CFAP95, CLDN6, CLPTM1, CNR1, COL18A1, COL1A1,
COL2A1, COL5A2, COL6A1, COPE, COTL1, COX4I1, CRABP2, CRIPTO, CSRP2, CSTB, CTD-2311M21.2, CYP1A1, DBN1, DCHS1, DCTPP1, DDAH2, DDOST, DHRS2, DMKN, DMRTA2, DNAJB1, DNAJC6, DNMT3B, DUS3L, DVL1,
DVL2, DYNC2H1, DYNLL1, ECHS1, EDF1, EFS, EIF4H, ELL3, ELOB, ENO2, EPHA3, EPHA4, EPHA7, EPS8L2, ERF, ERVMER34-1, ESRP1, ETS1, EXPH5, EZR, F11R, F3, FA2H, FAU, FBLIM1,
FBXO2, FLNC, FMC1-LUC7L2, FN1, FSCN1, GABRB3, GATA5, GRINA, GSTP1, GUCA1A, HLA-DPB2, HOOK1, ICMT, IDH1, IFI30, IFNLR1, IGDCC3, IGF2BP1, JAG1, JPT1, KANK1, KCNJ12, KCTD11, KCTD5, KDELR1,
KRT18, KRT8, L1TD1, LAMC3, LAMTOR4, LETM1, LIN28A, LRATD2, LRFN4, LRRC31, LRRN3, LSR, LYPD6B, MAP7, MAPK7, MCM7, MDFI, MDK, MFAP3L, MNMIP1, MRPL28, MT1E, MT2A, MYOM1, NACC1,
NAP1L2, NCAPH2, NDUFC2, NEDD9, NES, NIBAN2, NPC2, NQO1, NRBP1, NTN4, NUCB1, OAZ1, PALM3, PAQR7, PAX2, PDLIM7, PHLDA1, PLCXD1, PLXND1, PNCK, POF1B, POLR2F, PPIB, PPL, PROM1,
PRR13, PRTG, PSMB3, PSMD13, PTPRU, PUF60, RAB34, RAB5C, RASGEF1A, RBP1, RCOR2, RESF1, RHOC, RND2, RNF26, RNF4, RP3-461F17.3, RPL27A, RPLP1, RPLP2, RRP7A, RTL8A, RTL8B, S100A10, SACK1G,
SEC16A, SEC61B, SELENOW, SEPTIN9, SERPINH1, SH2D5, SHISAL2A, SIPA1L2, SLC2A4RG, SLC44A3, SLC7A3, SLC7A8, SLC8B1, SMARCD2, SPINT1, SPINT2, SPSB4, ST6GAL1, STRA6, STUB1, STXBP2, SURF4, SYT6, TACC3, TALDO1,
TEAD2, TES, TFPI2, TLE5, TMEM200B, TMEM47, TOMM40, TOX, TPD52L2, TRIM71, TRIP10, TUBA1C, TUBB4B, TUFM, TXNDC17, U2AF1, UBE2S, WDR1, WDR46, ZFAND3, ZIC3, ZNF300, ZNF329, ZNF608, ZYX

Down-regulated or lower (250):
TEX15, PSMB8, IRAK3, PNPLA8, CSMD1, ZNF544, ITPRID2, HPGD, ARK2C, DMRT2, LPL, MOBP, SPAG9, IFI16, SENP1, MAGI2, ZBTB18, KIFAP3, PDE10A, TSPAN7, PAK3, EFEMP1, STK32B, CLEC2B, CYP39A1,
MAMLD1, ZNF37BP, ZNF280D, PPP1R14C, STAC, KL, ERC2, SEMA3A, CD44, PRXL2A, MLF1, SLC5A3, BHLHE22, IL12RB2, MPDZ, PRRX1, CHL1, KCTD8, PRDM16, PDE11A, SH3GL3, NRXN1, MGMT, AFF3, ZNF788P,
ZIC2, EBF3, FANCF, TXNIP, MBNL1, SLITRK5, KIF5A, ANTXR1, TNMD, CDKN1B, SLC25A27, CELF2, FZD10, ERBIN, PRLR, NIPAL4, RAB8B, DAB2, GAD1, ARID5B, NALF1, MKX, KCNE3, KLHL24, CDR1,
ATP8A1, FUT9, PLCE1, ZNF518B, FASTKD2, FABP5P7, KCNK2, DLC1, SH2D4A, HMGN5, CD55, CHST15, APH1B, SUSD5, TRPC4, ADAMTS12, KCTD12, FKBP7, LRRK2, NSG1, BCL11B, SLC1A3, FOLH1, ARHGAP18, ASH1L,
TRIM44, BMP2, PGM5, FAR2, RHOB, NID2, CNTN1, SESN3, FAM120C, DCLK1, KCND2, ADGRL2, PTGER3, SYT11, ZNF704, TRHDE, RAB32, SGCD, STK39, NR5A2, FAM13C, PCDH20, ANO4, PLAAT5, SLC43A3,
ALX4, KCNQ5, ARNT2, SOAT1, RGS17, ABCB1, ZEB1, ANO5, TBX18, LNPEP, STX18, BICC1, FOXG1, SH3BP5, LOC102724594, SLFN11, PLPPR5, GUCY1A1, WNT5A, ALDH1A2, TNFRSF21, TBX5, AL358113.1, MAF, QKI,
PCDHB5, MSL3B, APOBEC3C, DTL, ZMAT1, FOS, CNRIP1, SCN9A, FRMD4A, PTPRN2, LANCL1, GTF2IP4, SLIT3, HACD4, FBXO17, NFIB, STON1, TEAD1, CHRDL1, ABTB3, NEXMIF, CD69, AMBN, EGR1, GSTM3,
TMTC2, AR, SHISA2, EYS, COL11A1, PTPRE, GLIS3, GLYATL2, ZNF440, GPR176, LHX9, TERF2IP, HOXC11, MPHOSPH9, CHRM3, DCAF12L2, ZNF730, CPE, FRMD4B, EHD3, ADRA1A, GALNT5, SYTL4, EPDR1, GLP1R,
HS6ST3, PROK2, ARHGEF6, SATB1, LRATD1, NRIP1, EPHA6, TCEAL9, SCP2, GABRA5, TMEM64, PUS7L, DIPK2A, FOXF1, SLIT2, ZNF793, VCAN, FOXP1, ZNF385D, RAB39B, ST18, ERMN, PLXNC1, HCLS1, JUN,
PLXDC2, ACTL8, PRAME, IAH1, ZNF562, ADGRB3, UHMK1, GCNT2, TIAM1, HTRA1, GNG2, TCF4, CLCN4, NLGN1, C5orf24, EPB41L4B, CNTNAP2, VSNL1, SLC16A7, AKT3, PGR, PCMTD2, DPYSL3, SYK, TMEM106B
